Organism: Homo sapiens
Source: CM4AI KOLF21J CRISPRi Gene Perturbation Atlas, Harmonizome

Up-regulated genes (260):
ABCA4, ACCSL, ACTL7A, ADAM18, ADAMTSL5, ADCY2, ADGRE3, ADORA3, AIRE, ALG10B, ALOX15B, AMER3, ANKRD60, AP1G2, APOA2, APOBEC3H, APOBEC4, APOC4, AQP3, ARHGAP4, ARID1A, ARL4C, ARL5A, ASB17, ASCL1,
ASIC4, ATP6V0D2, BANF2, BCAS2, BNIP1, BOLA2, BRSK1, BSX, C1QL2, C2CD4A, C5orf46, C9orf57, CALML4, CARD18, CARS2, CCDC169, CCL3L3, CCNA1, CCNB3, CD6, CDH22, CEACAM8, CHRNA1, CIMAP1B, CIZ1,
CLCA1, CLCA2, CLEC5A, CLXN, COL4A3, CP, CPAMD8, CRYBB2, CRYGA, CSAG3, CST11, CTIF, CTSS, CTXND2, CYB5B, CYP4F22, DERPC, DMP1, DNAAF8, DNAJC22, DPRX, DPY19L3, DRC1, EIF2S3B, ELF5,
ERVW-1, EXOC5, FAM110D, FAM111B, FBXO47, FES, FGF2, FGFR1, FOXS1, GBP4, GCM1, GFI1B, GLIPR1, GLIPR1L2, GLMP, GNAT3, GOLGA8M, GPC3, GPR171, GPR35, GPX6, GREM1, GRIA2, H1-6, H3-5,
H4C14, HAUS3, HGFAC, HHATL, HIGD2B, HRG, HSD17B13, HSF4, HSPBAP1, HUWE1, IGF2, IL31RA, IL4I1, INCA1, ITGB3, KCNK4, KIAA1210, KLHL35, KLHL7, KLRG1, KRT16, LAMB4, LCN9, LGI1, LGR4,
LHX9, LILRB5, LIPN, LMO3, LOC124901872, LOC124906010, LPAR5, LRRC37A3, LRRC38, LRRC56, LRRC71, LRRC74A, LRRD1, MACIR, MCHR1, MCOLN1, METTL25B, MFAP4, MIP, MIXL1, MLC1, MS4A13, MS4A18, MT3, MYB,
MYL10, NANOGNB, NAT16, NBPF8, NCKAP1L, NGB, NNMT, NOG, NPIPB8, NRAP, NUP133, NUTM2F, ODF4, OR14A2, OR2Y1, OR5B2, OR6F1, OVOL3, OXGR1, P2RX3, PADI1, PDIA2, PI16, PKP1, PLA2G4E,
PLCD4, PNLIPRP3, POF1B, POLD3, PPME1, PPP1R14D, PPP6R2, PRG3, PRG4, PRICKLE4, PRR35, PSRC1, PTH1R, QNG1, RAD23A, RANBP6, RBM38, RGL2, RLN3, RPE, RSAD2, SACK1C, SACM1L, SCGB1A1, SCGB3A1,
SCOC, SDCBP, SDK2, SERPINB7, SHMT2, SLC25A40, SLC25A45, SLC45A2, SLC5A7, SLC6A12, SLC6A4, SLN, SLX1A, SMIM23, SMIM45, SMPD1, SNX22, SOST, SOX1, SPEM3, SPMIP10, SPRR2F, SPSB1, STAB2, STAM,
SUN3, TACR2, TAS2R46, TEKT1, TEKT2, TEKT5, TENT4A, TFPI2, TG, TLR1, TM4SF5, TMEM178A, TMEM40, TMTC2, TPM1, TRIM50, TRIM55, TSPOAP1, TTC9B, TUT7, TYRP1, UBE2R2, UNC5B, VCX3B, VPREB3,
VSIR, VXN, WFDC1, WFDC10A, XCR1, ZAR1, ZFYVE16, ZNF366, ZNF396, ZNF556

Silenced gene: AMOTL2
